# DAC-009

Organism: Homo sapiens
Source: Enrichr library LINCS L1000 Chem Pert Consensus Sigs
Set type: genes differentially expressed after treatment with a drug or compound
Resource: https://maayanlab.cloud/sigcom-lincs/#/Download

Up-regulated or higher (246):
ABCC4 ACSL1 ACSL5 ACTA2 ACTG2 ADAMDEC1 ADH1B ADH5 AGTR1 AIMP1 AKAP7 ALDH1A1 ALOX5 ANPEP ANXA1 ANXA4 APIP AQP9 ARHGDIB ARL5A ATP5MC3 ATP5MF ATP6V1F BANK1 BIRC3
BTBD3 C4BPA C7 CA12 CALD1 CALML4 CAV1 CAV2 CAVIN2 CCNA2 CCNB2 CD1C CD59 CD82 CDCA3 CDK2AP1 CDKN2C CEACAM6 CFAP298 CFTR CIB1 CIT CKB CLCA1 CLTA
CNN3 COA1 COMT COPS7A CPA4 CPM CPS1 CROT CRYBG1 CS CSTA CYP1A1 CYP1B1 CYP27A1 CYP3A5 CYP4B1 DBF4 DDHD2 DEFA4 DHRS11 DHRS3 DHRS9 DKK1 DLGAP5 DMBT1
DMD DPP8 ECI2 EED EFEMP1 EIF1AY EIF2AK1 EMP1 EMX2 ENDOD1 EPB41L4B EREG ESRP2 FABP1 FABP5 FABP6 FBXO11 FPGS FRG1 FXYD2 FXYD3 GAD1 GALNT12 GDE1 GNAI1
GPNMB GPR171 GYPC HBB HDDC2 HEBP1 HNMT HOPX HOXB6 HOXB7 HOXC10 HOXC4 HOXC6 HPGD HS3ST1 HSD11B2 IFI44L IFT57 IGF2BP3 IGFBP2 IMP3 IQGAP2 ISG15 ITGA6 ITK
ITPRID2 KCTD12 KDM5D KIF20A KRT20 LAMA4 LANCL1 LGALS3 LRRN3 LSM2 LSM6 LTF LY75 LYZ MAD2L1 MAMLD1 MARCKS ME2 MECOM MEIS1 MGLL MGP MIPEP MMP9 MPC1
MRPL42 MS4A1 MSMB MYLK MZT2A NCALD NDUFA3 NDUFV2 NEDD9 NEK2 NFATC3 NIPSNAP2 NME4 NMT2 NPY NRP1 PALMD PCNA PDE9A PDGFC PDSS1 PGC PID1 PLA2G7 PLBD1
PLK1 POLE2 POLR2D POLR2I PPARG PPFIBP2 PPIH PPP2R3C PRAME RELN REV1 RGCC RGS13 RNASE1 RRS1 S100A6 SCGB1A1 SCP2 SDHAF3 SERPINB6 SFTPA2 SFTPB SFTPD SH3BGRL SLBP
SLC25A12 SLC25A46 SLC3A1 SLC44A4 SLC4A4 SLCO1B3 SMS SNAP25 SNRNP25 SP3 SSX1 STAG3 STAP1 STK39 SULT1C2 SUV39H1 TBC1D9 TBL1XR1 TCEAL9 TCIM TESC TFCP2L1 TFF3 TGFBR3 THBS1
TLK1 TLR3 TMC5 TMEM100 TMEM168 TMPO TMPRSS2 TRA2A TRIB2 TRPM4 TSC22D1 TSPAN1 TSPAN13 TSPAN8 TUBGCP4 TXNDC9 UBE2G2 UGT2A3 VRK1 VSNL1 ZNF226

Down-regulated or lower (247):
LYPD3 ARMCX1 HLA-DPA1 AHDC1 ADAMTS1 FBXO2 ACKR3 FN1 CLIC4 LPIN1 BTG2 MSN COL9A3 SULF1 RPRM DEPTOR IGSF1 COL9A2 CHST15 FOS ARHGEF4 CEBPB LDOC1 GCH1 SNAI2
SCUBE2 GPC4 PCDH17 DGKZ SHB PLAAT3 KLHL24 P4HA2 NMRK1 SLC38A1 SLC39A14 DPYSL2 SPRR3 SEMA4D BHLHE41 TMEM45A HGF PLXNC1 PDGFRL FCMR HLA-F KRT23 MS4A6A TPD52 FKBP11
SERINC5 JUND PUF60 PLK2 KRT7 NBPF10 COL6A2 ENPP1 AGTPBP1 SLC7A5 TES KRT14 ISG20 MBP PIP4K2A ZNF706 FZD10 TRIB1 ARHGEF18 SCG5 CDV3 OLFML2A DNAJB9 GPX3 LAPTM4A
DDIT3 NUCB2 WWC3 ALDH4A1 ZHX2 FRS2 HSPA1A ETS1 FBN2 SLC27A6 HMGCS1 THBS2 MMP11 KRT19 RIPK2 DNAJB2 PMAIP1 LRRC15 WIPI1 PLEKHM1 MAP1LC3B FADS2 UPP1 INSR MB
NPC1 TCEAL2 GADD45B HBP1 PEG3 DHRS2 EEIG1 RRAGD S100A7 HSPA6 ERP44 CX3CR1 COMP S100P SQSTM1 PROM1 KIAA0930 ABHD4 CHIC2 MAP7 BCL6 KIF1A TPP1 CRISPLD2 SPART
ADCY2 AMIGO2 BEX4 SEMA4C PDIA6 KRT6A IL6R VIM KLK6 TMOD1 SPSB1 UGDH GPM6B SCD COL6A1 RBM34 HMOX1 LOXL2 PDIA3 FGL2 CHAC1 BSDC1 CALCOCO2 HLA-C SNX7
TRIM29 SAT1 CREB5 PSAP HERPUD1 SFN TNFRSF21 ABAT DACT1 FADS1 DUSP3 MATN2 SELE RYBP PPARD KLK5 MCTP1 IER5 RUNX1T1 PIK3CD KRT6B HYOU1 DSP BRD4 TPBG
HSPA13 SPRR2B AZIN1 CORO1A ANGPTL2 CD200 PSMD2 ASS1 HLA-B SERPINI1 SUSD4 CSRP2 GBP2 GUCY1A1 ABLIM1 SLPI SLC7A7 DACH1 SOX13 TENM3 HLA-DQA1 IFNAR1 VCAM1 STC1 PCSK1N
TFAP2C CFB RAP1GAP2 CERS6 ZNF91 HSPA5 ZSCAN18 RAP2A PI3 SDCBP DDIT4 CLGN COL11A1 TUFT1 GATAD2A CDKN1A SLC1A4 LAMB3 HEY1 MANF INHBA ARHGEF2 FXR1 RIPOR2 CELF2
NRCAM ROBO1 CTSA KLK10 CAP1 ANXA6 CXCL9 ZFAND3 GLRX CLU IFRD2 BAG3 SOX9 NEBL ZNF93 ATP6V1C1 PRKX STK10 PTPN1 SARAF AHCYL1 FNDC3B
